Set: PCBP1
Organism: Homo sapiens
Source: Harmonizome dataset CM4AI KOLF21J CRISPRi Gene Perturbation Atlas
Set type: gene perturbation
Association: gene-gene perturbation associations by differential expression of gene A following perturbation of gene B
Measurement: gene expression by RNA-seq
poly(rC) binding protein 1. This intronless gene is thought to have been generated by retrotransposition of a fully processed PCBP-2 mRNA. This gene and PCBP-2 have paralogues (PCBP3 and PCBP4) which are thought to have arisen as a result of duplication events of entire genes. The protein encoded by this gene appears to be multifunctional. It along with PCBP-2 and hnRNPK corresponds to the major cellular poly(rC)-binding protein. It contains three K-homologous (KH) domains which may be involved in RNA binding. This encoded protein together with PCBP-2 also functions as translational coactivators of poliovirus RNA via a sequence-specific interaction with stem-loop IV of the IRES and promote poliovirus RNA replication by binding to its 5'-terminal cloverleaf structure. It has also been implicated in translational control of the 15-lipoxygenase mRNA, human Papillomavirus type 16 L2 mRNA, and hepatitis A virus RNA. The encoded protein is also suggested to play a part in formation of a sequence-specific alpha-globin mRNP complex which is associated with alpha-globin mRNA stability. [provided by RefSeq, Jul 2008] (NCBI Entrez Gene Database, 5093)

Increased expression (263):
PLVAP GPR162 LIPH XAF1 SERPINA10 BSND CELF6 BTC AKR1C2 PGAM4 GLUD2 COLEC10 TREM2 FER1L6 HLX HRH4 PLEKHG7 SOX1 PDE6C EGFLAM TNFRSF13B ASB15 SLC5A2 PRODH2 CASP4
CD68 OC90 GNRH2 MUC22 CRYGN CLEC14A TMC8 PRR29 LVRN SPAG8 FTCD PCDH8 RPLP0 ASB18 RSPO1 RSPO3 OPRL1 GABRA4 TNFSF13 MID2 SLC39A4 PTGER2 SLC10A4 ZNF98 OR9H1
PHF24 SEPTIN14 SELE OTOF CCER2 GPR33 ADGRG7 DNAAF1 KRT86 ASB5 H1-6 FYB1 SPATA31G1 LY6S ANKRD42-DT CIMAP1B RHEX EZHIP CFAP276 UBE2L5 CATSPERZ RNF227 SRPK3 PCP4L1 NR0B1
KCNT1 MIA PGC OR2A12 KRABD1 FAM43B CLEC3B NKX3-1 FRMD7 BARX2 SAA2 LY6H ZNF705D C15orf62 GATA5 ZAR1L LRRC73 PABPC1L2A PABPC1L2B VCX3B PGA5 ZNF99 ANKRD63 MPZL2 NUTM2A
DDX4 CALR3 SCN3B SLITRK3 PRR30 SLCO2B1 ITGA11 ITGB3 TF KCNJ15 LRRC74A CYP2J2 CD8B PTCRA AGR3 CHRFAM7A KCNS2 C6orf163 ZNF541 SULT2A1 DNAJB13 AKNAD1 ARHGAP20 CLEC4D PSKH2
TRIM55 PCDHGB2 POU2AF1 TSLP ESAM ENTPD8 DRD4 GSTA1 TGM1 HIGD2B TCAP PLA2G5 ABLIM3 ADRA2A ART4 ADAMTS18 OR52N2 RIIAD1 SNAI2 ALDH8A1 SLC36A3 ANGPTL5 MMP12 CD80 RELN
HTR2B DEUP1 GRID1 CAPN11 ZEB1 RIBC1 RPUSD4 CLVS2 RPS19 YBX1 POLG2 ASXL3 RPS4X MYO7A RPGR MZT2A CUL2 AKR7A2 RELL1 PAQR9 AKAP1 KIF3B SLC71A1 PDLIM7 ANK3
INPPL1 DIP2B ANKZF1 MGARP TMEM215 ILRUN CHRNE RPL18A PCDHB16 ZC3H18 MATR3 SLC5A10 RBM3 ZNF30 UCP3 RHOV GP1BA GPR146 LOC107985101 SYBU TUBA8 PFN1 INPP1 ATP6V1A ADAM20
ADORA1 ELMOD3 BET1L ADA RBM19 NSD3 ABCG8 SSU72 RRP15 CNTNAP2 MAML2 TPM2 PLGRKT PCDHB14 TMC3 EID1 HMCN1 ITGB1BP2 ATAD3C GLIS1 ABCA7 TEX10 LMO4 CAP1 ORAI2
CALM3 SMIM8 LGALS1 UQCRFS1 GTF2IRD2B MTA1 SCLT1 SYP GLT8D1 ZNF77 HNRNPM RPS6 GINS2 ABCF1 RPS23 VBP1 APOM ACVR1C CPM NAA60 EBF1 NARF TLE3 ARHGAP11B AKR1A1
ANKRD42 TM7SF2 PGLS RPL14 SPRY1 ANKRD10 CCDC124 RPS2 C9orf153 C1orf159 ZNF74 RNF20 EIF2S3

Decreased expression (139):
- ZNF112 (zinc finger protein 112)
- SNX31 (sorting nexin 31)
- PRRT1 (proline rich transmembrane protein 1)
- CHRNA4 (cholinergic receptor nicotinic alpha 4 subunit)
- NUTM2G (NUT family member 2G)
- REEP1 (receptor accessory protein 1)
- ATP6V0E2 (ATPase H+ transporting V0 subunit e2)
- SLC3A1 (solute carrier family 3 member 1)
- SGMS2 (sphingomyelin synthase 2)
- FBLN5 (fibulin 5)
- VWA5B1 (von Willebrand factor A domain containing 5B1)
- LCAT (lecithin-cholesterol acyltransferase)
- GAB3 (GRB2 associated binding protein 3)
- SMKR1 (small lysine rich protein 1)
- CYP3A7 (cytochrome P450 family 3 subfamily A member 7)
- SLC22A14 (solute carrier family 22 member 14)
- MOGAT3 (monoacylglycerol O-acyltransferase 3)
- SLC6A12 (solute carrier family 6 member 12)
- GGN (gametogenetin)
- COL11A2 (collagen type XI alpha 2 chain)
- GPER1 (G protein-coupled estrogen receptor 1)
- ZNF491 (zinc finger protein 491)
- KIF12 (kinesin family member 12)
- NXPH4 (neurexophilin 4)
- SH2D7 (SH2 domain containing 7)
- IL32 (interleukin 32)
- VSTM2B (V-set and transmembrane domain containing 2B)
- SLC16A6 (solute carrier family 16 member 6)
- ROM1 (retinal outer segment membrane protein 1)
- GABRA1 (gamma-aminobutyric acid type A receptor subunit alpha1)
- MYOCD (myocardin)
- FKBP1C (FKBP prolyl isomerase family member 1C)
- ABCB5 (ATP binding cassette subfamily B member 5)
- SMIM41 (small integral membrane protein 41)
- ANKRD53 (ankyrin repeat domain 53)
- SDR42E2 (short chain dehydrogenase/reductase family 42E, member 2)
- TBC1D3L (TBC1 domain family member 3L)
- NOTCH4 (notch receptor 4)
- DRICH1 (aspartate rich 1)
- ZPBP (zona pellucida binding protein)
- PCDHAC1 (protocadherin alpha subfamily C, 1)
- LRRN4 (leucine rich repeat neuronal 4)
- ITGA10 (integrin subunit alpha 10)
- SLC22A1 (solute carrier family 22 member 1)
- TUBA4B (tubulin alpha 4b)
- C4orf50 (chromosome 4 open reading frame 50)
- SYNPO (synaptopodin)
- BAHCC1 (BAH domain and coiled-coil containing 1)
- ZCWPW1 (zinc finger CW-type and PWWP domain containing 1)
- DNAI3 (dynein axonemal intermediate chain 3)
- MICALL1 (MICAL like 1)
- ELP2 (elongator acetyltransferase complex subunit 2)
- GPC4 (glypican 4)
- PSMA6 (proteasome 20S subunit alpha 6)
- PHKA2 (phosphorylase kinase regulatory subunit alpha 2)
- DDI2 (DDI proteasomal shuttling factor 2)
- ADI1 (acireductone dioxygenase 1)
- PRPF3 (pre-mRNA processing factor 3)
- SECISBP2 (SECIS binding protein 2)
- MTSS1 (MTSS I-BAR domain containing 1)
- CDH1 (cadherin 1)
- TMED7 (transmembrane p24 trafficking protein 7)
- ONECUT2 (one cut homeobox 2)
- CNOT12 (CCR4-NOT transcription complex subunit 12)
- TSR1 (TSR1 ribosome maturation factor)
- CCR5AS (CCR5 antisense RNA)
- ADD3 (adducin 3)
- CBY3 (chibby family member 3)
- ZNF804A (zinc finger protein 804A)
- SERPINB1 (serpin family B member 1)
- NFYA (nuclear transcription factor Y subunit alpha)
- NELL2 (neural EGFL like 2)
- PCDH17 (protocadherin 17)
- HHAT (hedgehog acyltransferase)
- CHKA (choline kinase alpha)
- TEP1 (telomerase associated protein 1)
- TMEM240 (transmembrane protein 240)
- DTNB (dystrobrevin beta)
- NADSYN1 (NAD synthetase 1)
- TAPBP (TAP binding protein)
- PAFAH2 (platelet activating factor acetylhydrolase 2)
- EMC9 (ER membrane protein complex subunit 9)
- RASD2 (RASD family member 2)
- HTR1A (5-hydroxytryptamine receptor 1A)
- MRPL45 (mitochondrial ribosomal protein L45)
- MAPK7 (mitogen-activated protein kinase 7)
- XKR6 (XK related 6)
- PER2 (period circadian regulator 2)
- NKAIN4 (sodium/potassium transporting ATPase interacting 4)
- PRPF4 (pre-mRNA splicing tri-snRNP complex factor PRPF4)
- MBOAT7 (membrane bound acylglycerophosphatidylinositol O-acyltransferase MBOAT7)
- ATAD2 (ATPase family AAA domain containing 2)
- MAPKAP1 (MAPK associated protein 1)
- LINGO1 (leucine rich repeat and Ig domain containing 1)
- KCNK17 (potassium two pore domain channel subfamily K member 17)
- SALL2 (spalt like transcription factor 2)
- APOBEC2 (apolipoprotein B mRNA editing enzyme catalytic subunit 2)
- LSAMP (limbic system associated membrane protein)
- COL4A4 (collagen type IV alpha 4 chain)
- RSKR (ribosomal protein S6 kinase related)
- LMCD1 (LIM and cysteine rich domains 1)
- RNF4 (ring finger protein 4)
- FLT3 (fms related receptor tyrosine kinase 3)
- SPATA45 (spermatogenesis associated 45)
- NTNG1 (netrin G1)
- THAP3 (THAP domain containing 3)
- ITPR2 (inositol 1,4,5-trisphosphate receptor type 2)
- LETM2 (leucine zipper and EF-hand containing transmembrane protein 2)
- G3BP2 (G3BP stress granule assembly factor 2)
- ZNF777 (zinc finger protein 777)
- ETAA1 (ETAA1 activator of ATR kinase)
- PCBP1 (poly(rC) binding protein 1)
- FHL2 (four and a half LIM domains 2)
- QTGAL (queuosine-tRNA galactosyltransferase)
- ZNF14 (zinc finger protein 14)
- SLC12A9 (solute carrier family 12 member 9)
- RAB27B (RAB27B, member RAS oncogene family)
- TMEM253 (transmembrane protein 253)
- ADGRD2 (adhesion G protein-coupled receptor D2)
- ZSCAN20 (zinc finger and SCAN domain containing 20)
- FAM229A (family with sequence similarity 229 member A)
- NPIPA5 (nuclear pore complex interacting protein family member A5)
- CDKAL1 (CDKAL1 threonylcarbamoyladenosine tRNA methylthiotransferase)
- IQSEC2 (IQ motif and Sec7 domain ArfGEF 2)
- SCART1 (scavenger receptor family member expressed on T cells 1)
- PLB1 (phospholipase B1)
- RYR2 (ryanodine receptor 2)
- CKAP2 (cytoskeleton associated protein 2)
- ARMC9 (armadillo repeat containing 9)
- NDUFB5 (NADH:ubiquinone oxidoreductase subunit B5)
- HSP90B1 (heat shock protein 90 beta family member 1)
- TBL1X (transducin beta like 1 X-linked)
- PRPF8 (pre-mRNA processing factor 8)
- MYORG (myogenesis regulating glycosidase)
- FAM171A2 (family with sequence similarity 171 member A2)
- SLC29A1 (solute carrier family 29 member 1 (Augustine blood group))
- XKR4 (XK related 4)
- DYNC1LI2 (dynein cytoplasmic 1 light intermediate chain 2)
- LRRC8B (leucine rich repeat containing 8 VRAC subunit B)
